# BRD-K31542390_-666_MCF7_6.0_h_10.0_um

Organism: Homo sapiens
Source: Harmonizome dataset LINCS L1000 CMAP Signatures of Differentially Expressed Genes for Small Molecules
Set type: small molecule perturbation
Association: gene-small molecule associations by differential expression of gene following small molecule perturbation
Measurement: gene expression by L1000 assay

Increased expression (52):
1060P11.3 ABHD4 ADD3 AKR1C3 APLP2 BTG3 CADM1 CCNE2 CEBPA CHGB COL6A1 COL9A3 CTTN CXADR EXPH5 FABP4 FABP5 FAS FOSL1 GADD45A GAGE3 GNAS GPER1 GPM6A GRB7
GSDME H1-0 HBB KRT18 LOX MAOA MAP7 NMU NUPR1 PFKL PPL REEP1 REG1A REG3A RRAGD SCGB2A1 SDC2 SDC4 SERPINI1 SESN1 SLC6A8 SPARCL1 SPINK2 TIMP3 TTC3
TXNIP TYMS

Decreased expression (42):
PLK2, NR2F2, MYC, CHSY1, TBC1D9, PDE4B, NPY1R, CYP1B1, PYCARD, DMXL2, TCL1A, ATF1, PFKFB3, PIK3R3, HES1, THBS1, AZGP1, PLK1, CA12, IER3, PRKCA, ARID1A, COL5A1, NEDD9, MARCKS,
TOP2A, SMAD3, TFPI2, PSRC1, CENPF, CKS2, KIF14, MYH10, GATA3, CHD7, PIK3C2B, JMJD6, IGF1R, EIF5, TBL1X, CXCL12, RGS1
